Organism: Homo sapiens
Source: Enrichr library RNAseq Automatic GEO Signatures Human
Set type: genes differentially expressed between conditions of a GEO RNA-seq study

Up-regulated or higher (250):
AARS1, ABR, ACSL3, ACTB, ACTG1, ACTN4, AGPAT5, AHNAK, AHNAK2, ANKRD52, ANLN, ANO6, ANPEP, ANXA5, AP2B1, ARB2A, ARPC1A, ARPC1B, ARPC4, ASAP2, ASNS, ATF4, ATP5MC2, AXL, BAZ1B,
BBX, BHLHE40, BNIP3L, BUD31, BZW1, C19orf33, CALCOCO2, CAMK2D, CAP1, CAPNS1, CARD8, CAV1, CAVIN1, CCDC144A, CCND1, CD59, CD63, CD68, CDCA4, CDO1, CEBPG, CFL1, CHD4, CHID1, CHMP1A,
CHP1, CLIC1, CLIC4, CNBP, COL6A1, CPNE3, CPT1A, CRIP2, CRTAP, CSNK2A2, CTDSP2, DAP, DDX24, DDX6, DEDD2, DNAAF5, DPYSL3, DROSHA, DYNC1H1, EEF1A1, EEF1G, EEF2, EFHD2, EGR1, EHD2,
EIF3C, EIF4B, EMP1, ENO1, ESYT2, FBXO38, FBXW5, FLNA, FLNB, FLNC, FLOT1, FMNL3, FNBP1, FOSL1, GABARAPL1, GAPDH, GARS1, GET3, GNAI2, GNAS, HIF1A, HMGA1, HMGA2, HNRNPF, HNRNPUL2,
HSP90AB1, HSPA8, IER2, IGF2BP1, ILRUN, IMPDH2, IPO11, IQGAP1, IRAK4, KDM5C, KRT15, LASP1, LGALS1, LIMK1, LMNA, LMNB1, LMNB2, LRRC8A, LRRK1, LSM14A, MAP2K2, MAP4K4, MARS1, MCFD2, MED15,
MED29, MELK, MGAT4B, MKI67, MMP1, MMP14, MORF4L2, MSN, MTCH1, MVP, MYH10, MYH9, MYO1C, MYOF, NAP1L1, NBPF14, NCAPD2, NEDD4L, NEMP1, NIBAN1, NIBAN2, NMT1, NONO, NOP53, NSD2,
NUDT5, PAF1, PBX3, PCNX1, PIP5K1A, PKM, PLEC, PLIN3, PLP2, POLH, PPP1R15A, PPP1R18, PPP2R3A, PPP6R1, PRKDC, PRPF8, PRR11, PSMD2, PSPC1, PTTG1IP, PYGB, RAB3B, RACK1, RANGAP1, RBM10,
RDH11, RDX, RHOC, RHOF, RNF40, RPA2, RPL13A, RPL18A, RPL23A, RPL27A, RPL3, RPL4, RPLP0, RPS4X, RPS6, RPSA, S100A10, S100A16, SAP130, SARS1, SCD, SEPTIN7, SERINC1, SF3B2, SGTA,
SH2B3, SH3BGRL3, SHC1, SHOC2, SLC20A1, SLC25A5, SLC25A6, SLC38A1, SLC3A2, SLC7A5, SLX9, SMARCB1, SNHG32, SRPK2, STC1, STIP1, STRN, SUPT5H, TAF7, TGFB1, TLN1, TMEM117, TMEM158, TNPO2, TNRC6A,
TPM4, TPT1, TPX2, TRAPPC10, TRIM37, TRMT112, TUBB, TWF1, TXLNA, UBE2H, UBN1, UBXN7, UHMK1, USP22, USP32P1, UTRN, VASP, VCP, VIM, WARS1, WDR1, WDR75, XPOT, YWHAZ, YY1

Down-regulated or lower (250):
AC010970.2, AC097374.2, ADAMTSL3, ADGRB1, AGO2, AGRN, AGTPBP1, AKAP9, AL354822.1, AL589743.1, ANAPC2, ANK2, ANKRD1, ANKRD18A, ANKRD19P, ANKRD20A5P, ANKRD36, ANTXR1, AP000769.1, AP1G2, APMAP, ARHGEF12, ASTN2, ATG16L2, ATXN2,
BAHCC1, BDP1, BIRC3, BLOC1S6, BMS1P1, BX004987.1, CALCOCO1, CCDC14, CCDC57, CCDC88A, CCDC91, CCDC93, CCDC9B, CCNL2, CDK10, CENPE, CEP112, CEP290, CFAP54, CFAP70, CFLAR, CGN, CHD9, CICP14, CNTNAP1,
CPA4, CPLANE1, CS, CUEDC1, CYTH3, DDX11, DDX5, DGKD, DGKE, DHX34, DIP2A, DNHD1, DPF1, DUSP5, DZIP1, EEFSEC, EGFL8, EML4, ENGASE, ENOSF1, ERC1, ERN1, EXT2, EZR, FAM157A,
FAM193B, FAM227A, FAR2P1, FAR2P2, FAR2P4, FBN2, FER1L4, FLII, FRK, FYCO1, GAA, GABBR1, GABRE, GARRE1, GCDH, GNL3L, GOLGA4, GOLGA8A, GOLGA8B, GPRC5A, GRIN2B, GRIP1, GTF2IP13, GTF2IP20, HERC2P2,
HERC2P3, HLA-DQA1, HMGCS1, HMGXB3, HNRNPH1, HP1BP3, HSPG2, IGDCC4, IL32, INTS3, JAG2, JMJD1C, KHDC4, KIAA1328, KPNA5, L3MBTL1, LENG8, LINC01347, LRP5, LUC7L3, MAB21L3, MACROH2A1, MAPDA, MARCHF3, MAT2A,
MECP2, MED28, MELTF, MEMO1, MICALL2, MIPOL1, MORC4, MPHOSPH9, MPV17L, MRNIP, MROH1, MROH6, MT-CO1, MT-ND4, MT-ND4L, MT-ND5, MT-ND6, MTRNR2L1, MTRNR2L12, MTRNR2L6, MTRNR2L8, MYC, N4BP2L2, NABP1, NBEA,
NDOR1, NDRG3, NEB, NKTR, NLRP1, NOPCHAP1, NSUN5P1, OGT, OSBPL7, PACS2, PAM, PAPLN, PCSK7, PEG10, PHF20L1, PIGN, PILRB, PLAGL1, PLCB4, PLD3, PLEKHG5, PLEKHM1P1, PLS1, PNISR, POTEI,
PPM1L, PPT2, PRIM2, PRKAA2, PSME4, PSPH, PTPRF, QKI, RABGEF1, RAD50, RAP1A, RASEF, RBM25, RBM5, RIMKLB, ROCK2, RP11-124L9.2, RP11-206L10.2, RP11-274B21.2, RP11-384K6.6, RP11-411B10.5, RP11-488L18.4, RP4-669L17.8, RPAP2, RSRP1,
SALL3, SAMD4A, SAMD4B, SEC31B, SERPINE1, SETX, SFI1, SGK3, SLC25A29, SNAPC1, SOD2, SP140L, SREK1, SRSF5, STAG3L5P, STK36, STX5, SUGP2, SYNE1, SYNGAP1, TAF1C, TBC1D8B, TDRD12, THBS1, TMEM45A,
TNFRSF25, TRIM52, TSC2, TTC14, TTC28, UBR4, UVSSA, VPS13D, VPS16, WASH5P, WDPCP, WDR27, WDR6, WSB1, YJEFN3, YTHDF1, ZBTB20, ZFC3H1, ZNF283, ZNF37BP, ZNF404, ZNF519, ZNF542P, ZNF638, ZNF789

Gene set: Kimat1 Hif1A-As2 Silencing Rna-Seq GSE124628 2
Study: GSE124628
